Gene set: A-Type Bind Euchromatin 2Alpha GSE70148 1
Species: Mus musculus
Database: Enrichr library RNAseq Automatic GEO Signatures Mouse
Study: GSE70148
Set type: genes differentially expressed between conditions of a GEO RNA-seq study

Up-regulated or higher (249):
4930555G01Rik, Actn1, Acvr1b, Adgrg6, Aif1l, Ak4, Alcam, Angptl4, Apob, Apol9a, App, Arhgef5, Bnc1, Atp8a1, AW551984, B4galnt4, Brinp1, Brinp3, C77370, Ca12, Card10, Cavin2, Cbr1, Ccbe1, Ccdc88c,
Ccnyl1, Cd44, Cdc42ep5, Cdkn1c, Cebpd, Chd7, Chst15, Cmpk2, Col27a1, Col7a1, Crabp1, Crispld2, Cspg4, Cxadr, Cxcl10, Dgkk, Dkk2, Dmrta2, Dmxl2, Dysf, Ecscr, Eepd1, Elavl4, Hlf, Epha3,
Erdr1x, Ereg, Eya1, F11r, F2rl1, Fam107b, Fam32a, Fbln5, Fbn2, Fes, Fhl1, Flrt2, Flrt3, Foxg1, Fst, Fxyd5, Fzd3, Fzd6, G6pc3, Gask1b, Rgs16, Gjb3, Gli2, Gm10182, Gm13153,
Gm13230, Gm13831, Gm14151, Gm17709, Gm18551, Gm21742, GM21967, Gm4541, Gm4609, Gm8279, Gnai1, Gpr149, Grb10, Grem1, Grid2, Grin2b, Gsto1, H2-D1, H2-K1, Has2, Hbegf, Hdac1-ps, Hdgfl3, Hes1, Hoxa2,
Hoxb2, Hoxb3, Hoxb4, Hoxb5, Hoxb6, Hoxb7, Hoxb8, Hoxb9, Hoxc4, Hoxc5, Hs3st1, Htr1b, Ifi27l2b, Igf2bp2, Igsf10, Il13ra1, Il1rl1, Iqgap2, Itga7, Itm2a, Jakmip2, Khdrbs3, Kif26b, Klhl13, Kpna2,
Ldlrad4, Lhx8, Lingo2, Lipg, Lmtk3, Lrig1, Lrrc15, Lrrc8d, Lurap1l, Lxn, Mab21l1, Man1a, Mboat2, Mcpt8, Mecom, Mfap3l, Mid1, Mid1-ps1, Mkx, Mmp3, Msantd5f2, Msln, Mycn, Nabp1, Nap1l2,
Ncam1, Ndufa12-ps, Nfatc4, Nlrc5, Nr4a1, Nrk, Nsg1, Odc1, Ogdhl, Osmr, P2ry10b, Pax9, Pbp2, Pcdhb15, Pcdhga1, Pcdhga3, Pcdhgb4, Pde3b, Pde4d, Pde8a, Pdgfd, Pdzrn3, Pla2g7, Plac8, Plcxd2,
Podxl, Ppp4r4, Prdx6, Prelid3a, Prickle1, Prkd1, Prkg2, Ptgs2, Ptprf, Pura, Pygl, Qng1, Reep5, Retreg1, Robo2, Rpl39l, Rsad2, Runx3, Samd5, Sdk1, Sema3e, Shox2, Shroom2, Sipa1l1, Skil,
Slc16a10, Slc16a3, Slc22a23, Slc25a13, Slc6a15, Slc75a1, Slit3, Smpdl3b, Snx30, Sorcs2, Spata13, Spats2, Spats2l, Speer1m, Spire1, St3gal1, Stc2, Sting1, Sulf1, Synpo, Tdg-ps2, Tead4, Tenm4, Tfap2a, Tfpi2,
Thbd, Thy1, Tinagl1, Tle1, Tmc6, Tmcc3, Tmeff2, Tmem108, Tmem267, Tmt1b, Tnc, Tnfaip2, Trp53, Trp53i11, Tshz1, Tsku, Tuba4a, U90926, Vegfc, Vgll3, Wnt9a, Xkr6, Zfp951, Zfp993

Down-regulated or lower (250):
Igf1, Igsf3, Hspb6, Notch3, Akap12, Gfra2, Opcml, Fam171b, Cenpv, Dennd2a, Cpe, Kcna4, Syt1, Itih2, Man2a1, Camk1d, Nacad, Rps2-ps10, Nrn1, Fam135b, Dscam, Rpp25, Gm10259, Tmem65, Gm8494,
Ctsh, Rcan2, Xkr5, Creld1, Gm2a, Ldb2, Grik5, Plcg2, Gata6, Ildr2, Tril, Lrp4, Pdk4, Gm3466, Plxnd1, Stac2, Glo1, Gm9775, Gstm7, Spon2, Pknox2, Tet1, Prex2, Gnao1, Tlr5,
Frk, Serinc5, Smad9, Mtcl1, GMCL1L, Cxcl1, Sort1, Rhox3a, Adgre5, Bace2, Gm44503, Chrdl1, Pltp, Tspan6, Ebf3, Cend1, Qpct, Xlr3b, Myo18a, Srpx2, Rnps1-ps, Scara5, Cdk18, Isyna1, Pxylp1,
Gm10420, Gm14147, Adcy1, Ddit4l, Sardh, Kpna2rt, Sox5, Thbs2, Myh9, Sulf2, Snrpn, Sema5a, Vamp5, Ccl7, Arhgap45, Sprr1a, Sord, Arc, Gna14, Arhgef3, Sgce, Pyroxd2, Mn1, Ca13, Deptor,
Mmp9, Csgalnact1, Adam19, Cdhr1, Dclk1, Mctp1, Ptgir, Glt8d2, Klhl1, Ophn1, Cenpk, Col23a1, Magohb, Enpep, Ndufa12, Gpam, Tcf19, Hoxc8, Rpl3-ps1, Cacna1i, Gm6104, Enpp2, Syndig1, Gas7, Tubb2a,
Tbx3, Gm37009, Psd3, Gm8520, Tmem35a, Plcd1, Cda, Maged2, Tnmd, Mcf2l, Tgif2-ps2, Atoh8, Cx3cl1, Pik3r1, Tcea3, Adam22, Dact2, Sfrp4, Vav2, Mmp2, Gstm1, Tacc1, Pcdhgb6, Slc29a1, Tspan17,
Hopx, Unc13c, Syk, Afap1l2, Cfap20dc, Ccdc122, Tnxb, Pcyt1b, Sybu, Ppl, Rassf2, Syt13, Slc14a1, Esm1, Ptgis, Col2a1, Btbd35f5, Vmn2r44, Tyro3, Galnt15, Slc7a2, Emx2, Hspa1b, Fam131a, Wasf3,
Cd82, Gm13170, Glo1-ps, Podxl2, Prickle2, Etl4, Ttbk1, Col6a5, Adgrg1, Tmem26, Macroh2a2, Rab11fip2, Pde3a, Gm7954, Ank1, Slc4a8, Ranbp3l, Ripk2, Postn, Rpl19-ps1, Dennd3, Chst1, Sytl2, Rps2-ps6, Id2,
Ephx1, Agt, Rpl9-ps7, Emilin2, Gm28437, Mgst1, Ndrg2, Tmem37, Ezr, Krt13, Tbc1d2b, Gm12099, Scamp5, Hmga1b, Rspo2, Tbc1d4, Cap2, Sprr2k, Daam2, Cebpa, Scrn1, Slc38a4, Naalad2, Ptprd, Gtpbp10,
Gm7647, Bend5, S100a16, Mustn1, Plce1, Fbxo31, Srgap3, Crip2, Rbpms, Dmpk, Apba1, Sorcs1, Cd109, Lacc1, Gvin-ps2, Gm21680, Ccl9, Plekhg4, Gprin3, Ces1g, Gcnt1, Sox9, Abcg1, Csrp2, Cxcl5
